Pyridoxine (hydrochloride)_NCI-H460
Homo sapiens, Harmonizome dataset Tahoe Therapeutics Tahoe 100M Perturbation Atlas

Pyridoxine (hydrochloride) perturbation in NCI-H460 cell line (Tahoe Therapeutics)

Set type: drug perturbation
Association: gene-drug perturbation associations by differential expression of gene following drug perturbation
Measurement: gene expression by RNA-seq

Increased expression (100):
PM20D1, PDE4D, DST, COL5A2, COL8A1, GAPDH, SPTBN1, PRKN, HSP90AA1, CDH11, ASPH, PDE10A, IGFBP3, EEF2, KYNU, DYNC1H1, P3H2, CTIF, TOP2A, SLC2A13, ADARB2, SLC39A8, RAB3B, SLC38A2, HSP90AB1,
DPP10, BASP1, GRAMD1B, LSAMP, TXNRD1, ANTXR1, PCBP2, NR4A3, SRRM2, PDE7B, PLEKHA5, DOCK5, ZSWIM6, HSPD1, VCL, EZR, SLF1, FLNA, UBC, HNRNPA1, TGFBR1, MKI67, AGTPBP1, HUWE1, HNRNPA2B1,
PABPC1, SMOC1, CENPF, PRKD3, CALM1, GREM2, MYOF, EPHA4, MPP2, CD109, CD55, SH3KBP1, CREB3L2, NRCAM, SPTAN1, PRELID2, ARHGEF7, POTEF, KIAA0825, RNF19A, CLU, ATP2B1, ATP1B3, DOCK4, PSD3,
CDK6, ITPK1, NR4A2, NT5C2, INTS6, ATXN1, PRKAA2, CEP72, MSN, CHD1, ALPK2, PTPRM, PLK2, CTNNAL1, APLP2, DNAJC5, TPM3, MYH9, RPL3, NCAPG2, MCL1, CTSC, PRKAR1A, SMC1A, RPS12

Decreased expression (100):
FN1, NAMPT, EFNA5, ADAMTS6, HSP90B1, HSPA5, AGAP1, CYP1B1, MDM2, SMYD3, PTPN12, STC1, VIM, SCD, PTMA, PCBP3, PLCB1, RPLP1, HLA-B, LIMCH1, NCKAP5, TFPI2, CDH13, BMERB1, SEMA3A,
RPS24, S100A6, CANX, RBMS3, NPAS2, RPL35A, ZC3HAV1, WARS1, TMSB10, TPT1, CTSL, SLC25A37, DHRSX, RASSF8, WSB1, LRRFIP1, MAP3K20, SLC16A6, RPL26, AUTS2, ZMYND8, GBE1, ADGRB3, RTN4, PGK1,
ASH1L, NUFIP2, MTHFD1L, TM4SF1, RABGEF1, BIRC6, TGFBI, OSMR, DENND1A, HLA-A, FNDC3B, GFPT1, NF1, LMAN1, B2M, AFF4, SEPTIN10, ANKHD1, SLC25A36, NBEAL1, STEAP1B, ACSL4, GNB1, AKR1C1, IFI16,
PYGL, NAP1L1, SLC7A2, ADGRD1, LDHA, TMEM165, RPL34, RPL31, CTNND2, NPEPPS, TENM3, CD44, RANBP17, RAI14, ZCCHC7, IGF1R, SOD2, SHANK2, ARFGEF2, SCN3A, MON2, CLMP, CSGALNACT1, ASCC3, PRRC2B
